BRD-A19500257_geldanamycin_MCF7_6.0_h_10.0_um
Homo sapiens, Harmonizome dataset LINCS L1000 CMAP Signatures of Differentially Expressed Genes for Small Molecules

Set type: small molecule perturbation
Association: gene-small molecule associations by differential expression of gene following small molecule perturbation
Measurement: gene expression by L1000 assay

Increased expression (543):
1060P11.3, AARS1, ABCB6, ABHD4, ACBD3, AGT, AGTR1, AKR1B1, AKR1C1, AKR1C2, AKR1C3, ALDH1A1, ALDH3A1, ALDOC, AMDHD2, AMIGO2, ANXA6, APOBEC3G, AQP1, AQP3, AQP9, ARF1, ARF4, ARFGAP3, ARG2,
ARL1, ARMCX2, ARMCX3, ARNT2, ASNS, ASPH, ASS1, ATF3, ATP10D, ATP1B1, ATP2A2, ATP6V1D, ATXN1, BASP1, BCAT1, BCHE, BHLHE41, BMP4, BNIP3L, BPI, C1S, C3, CA11, CA2, CALR,
CALU, CAMK2N1, CANX, CAPG, CAPN6, CARS1, CASP7, CAST, CAVIN3, CCN2, CCND3, CCNG2, CD14, CD163, CD24, CD55, CD74, CDC42EP3, CDK2AP2, CDK7, CDKN1C, CEACAM6, CETN2, CFH, CHGB,
CHI3L1, CHI3L2, CHN2, CHORDC1, CHPF, CIT, CITED2, CKAP4, CKS2, CLC, CLEC2B, CLEC5A, CLIC5, CLU, CNPY3, COBLL1, COL11A1, COL1A1, COL1A2, COL5A1, COL5A2, COMP, COMT, COTL1, CPD,
CREB3L2, CRELD2, CRYZ, CSF1R, CST3, CSTA, CTH, CTSB, CTSH, CXCL1, CXCL5, CXCL8, CYB561, CYP1B1, DBP, DDC, DDIT3, DDIT4, DDX3Y, DEFB1, DERL2, DHCR7, DHRS2, DIO2, DLD,
DMBT1, DNAJA1, DNAJB1, DNAJB2, DNAJB4, DNAJB9, DNAJC10, DNAJC3, DPT, DPYD, DRC9, DSE, DSP, DUSP10, EDEM1, EFEMP1, EFNB2, EIF1AY, EIF2AK3, EMP3, ENC1, ENO2, ENTPD1, EPRS1, ETHE1,
EVI2A, EXPH5, F3, FADS2, FAM114A1, FAM117A, FAM13A, FAM3C, FBLN1, FCER1G, FCGBP, FGFR2, FICD, FKBP11, FKBP14, FKBP1A, FN1, FNDC3A, FNDC3B, FOLR1, FOSL2, FOXF1, FOXO4, FPR1, FSD1,
FXR1, FYN, GAB2, GABARAPL1, GABRP, GARS1, GAS6, GATM, GCC2, GFPT1, GHITM, GIMAP4, GLRX, GNE, GOLT1B, GORASP2, GPM6B, GREM1, GRK5, GSDMB, GSDME, GSTA4, GULP1, H2BC8, HAPLN1,
HBP1, HCAR3, HERPUD1, HGF, HLA-B, HLA-DQA1, HLA-F, HMGA2, HMGCR, HMGCS1, HMOX1, HOOK2, HSD17B11, HSD17B7, HSP90AB1, HSP90B1, HSPA13, HSPA1A, HSPA4L, HSPA5, HSPA6, HSPA8, HSPD1, HSPH1, HYOU1,
IDS, IFI6, IFRD1, IGF1, IGFBP5, IGHA1, IGHM, IGKV3-20, IGKV4-1, IGL, IGLJ3, IGLV2-23, IGLV3-19, IL6R, IL6ST, IMPA2, INSIG1, IRF4, JMJD6, KBTBD11, KCNJ15, KCTD5, KDELR2, KDELR3, KDM5D,
KIFAP3, KLHL21, KLK6, KRT18, KRT5, LCK, LDHB, LGALS1, LGALS4, LGALS8, LGMN, LIMCH1, LIPA, LIPG, LOX, LOXL2, LPAR6, LPCAT1, LPIN1, LRIF1, LRRC59, LSM5, LTF, LZTFL1, MAFB,
MAGEB2, MAGED1, MAGT1, MALL, MAN1A1, MANF, MAOB, MAPKAPK5, MARCHF8, MBNL2, MBOAT7, MCFD2, MDFIC, ME1, MGAM, MGST3, MICAL2, MICB, MINDY1, MIR22HG, MLEC, MLF1, MLLT11, MME, MMP14,
MNDA, MORC4, MOSPD1, MS4A3, MS4A4A, MS4A6A, MSLN, MSMB, MSMO1, MSN, MT1F, MT1M, MT1X, MTMR11, MUC4, MVP, MXRA7, MYDGF, MZB1, NAMPT, NANS, NBL1, NEAT1, NELL2, NEU1,
NIBAN1, NKX3-1, NLRP2, NMI, NMT2, NNMT, NPC1, NPR3, NRCAM, NT5E, NUCB2, NUPR1, NXN, OLFM4, OLFML3, OLR1, OPN3, OSER1, P4HA1, P4HA2, P4HB, PAPSS1, PAPSS2, PBXIP1, PCDH9,
PCK2, PCP4, PCSK1, PDE4DIP, PDIA3, PDIA4, PDIA5, PDIA6, PDZK1IP1, PEG10, PFKM, PGC, PGM3, PIR, PJA2, PKIG, PLA2G2A, PLAU, PLAUR, PLBD1, PLD3, PLEKHB1, PLS3, PNMA2, POR,
POU2AF1, PPIB, PPP1R3C, PRAF2, PRAME, PRKCA, PROCR, PRRC1, PRUNE2, PSAP, PSAT1, PSG5, PSMB9, PSMD10, PTCH1, PTP4A1, PTPRN2, PXDN, QPCT, RAB11FIP1, RABAC1, RAD23B, RAD9A, RAPGEF2, RARRES1,
RBP4, RCAN1, RGCC, RGS10, RGS2, RIMS3, RIN2, RNASE1, RNASE4, RPS4Y1, RPS6KA5, RRBP1, RTN2, RTP4, S100A9, S100P, SARAF, SAT1, SATB1, SCD, SCGB2A1, SCN3A, SDF2L1, SEC13, SEC22B,
SEC24A, SEC24D, SEC31A, SEC61A1, SEC61B, SEC63, SEL1L, SEL1L3, SERP1, SERPINA1, SERPINE2, SERPINH1, SERPINI1, SGK1, SH3BGR, SIDT2, SIK1, SKP1, SLC16A4, SLC16A7, SLC1A3, SLC1A4, SLC24A3, SLC27A2, SLC2A10,
SLC2A3, SLC31A1, SLC33A1, SLC35B1, SLC39A14, SLC46A3, SLC5A3, SLC7A1, SLC7A11, SLC7A7, SLC7A8, SLIT2, SLPI, SNAI2, SOD2, SORBS2, SPAG4, SPARC, SPCS3, SPEN, SPP1, SPR, SRGN, SRPRA, SRPRB,
SSBP2, SSR1, SSR3, SST, ST18, STK17B, STXBP1, SUB1, SUCO, SYNGR3, SYT1, TBX3, TCN1, TENT5A, TES, TFAP2A, TGFBI, TGFBR2, TGM2, THBS2, TIMP3, TMC5, TMED10, TMED2, TMED7,
TMEM100, TMEM158, TMEM176A, TMEM176B, TMEM39A, TMEM41B, TMEM45A, TMF1, TNFAIP6, TNFSF10, TNNT1, TPD52, TPD52L2, TRAM1, TRIL, TRIM2, TRIM29, TSPAN12, TSPAN13, TSPYL2, TTC3, TUBA4A, TUFT1, TXNDC9, TXNIP,
UBE2J1, UCHL1, UFL1, UFM1, UGT2B17, USO1, VCAM1, VCAN, VEGFA, VIM, WARS1, WASHC4, WFS1, WIPI1, WNT5A, XIST, ZNF165, ZNF331

Decreased expression (369):
A2M ABHD2 ACAT2 ACTA2 ADARB1 ADD3 ADH1B ADI1 ADIRF ADSL AGR2 AKAP12 AKR1B10 ALCAM ALDH1A3 ALDH5A1 ANK3 ANXA1 APLP2 APOD APOLD1 AREG ARHGDIB ARPP19 ASRGL1
ATF1 ATF5 ATP10B ATP1B3 BAMBI BAZ1A BCAS2 BEX1 BIRC3 C1QBP C6orf62 C7 CA12 CASP6 CAV1 CBX3 CCL19 CCL20 CCL5 CCND1 CCNE2 CD151 CD36 CD44 CD47
CD58 CD9 CDC25B CDH11 CDH2 CEBPA CENPU CHMP4A CHN1 COCH CPE CPSF6 CPT1A CRK CRYBG1 CTBP2 CTNND2 CTSW CXCL12 CXCL14 CXCL9 CYCS CYP4B1 CYTL1 DCK
DDB2 DES DKC1 DKK1 DLC1 DMAC2L DNAJC12 DNAJC2 DPYSL3 ECPAS EED EGR3 EHD3 EIF1AX EIF4A1 EIF5 EMP1 ENAH ENO1 EPB41L3 EPB41L4B EPCAM ERBB2 ERBB3 ERBB4
ESR1 ETS2 EXOSC4 F2RL1 FABP4 FABP5 FAR2 FASTKD5 FBXO11 FEZ1 FGG FHL1 FLRT2 FOXA1 FRZB FST FXYD3 GABPB1 GAS1 GATA3 GBP1 GEM GJA1 GLS GNAS
GNL3 GOLGA8A GOLGA8B GPM6A GPNMB GPX3 GRB14 GREB1 GRIA2 GSE1 GSTM3 GTPBP8 GUSBP11 HES1 HIP1 HIRA HNRNPAB HNRNPDL HOXC6 HPRT1 IARS2 ID1 ID2 IFITM1 IFRD2
IGF1R IGFBP7 IGLL3P IMP4 IMPDH2 ING3 INPP4B IRAK1 ISG15 ITGA6 JADE2 JPT1 KCND3 KCTD12 KEAP1 KLF4 KLK10 KLK2 KPNB1 KRT14 KRT15 KRT6B KYNU LAPTM4B LCMT2
LEPR LGALS3 LGALS3BP LMOD1 LOC100129361 LPL LRRFIP1 LSM6 LSP1 LTBP1 LUC7L3 LYSET MACF1 MAFF MAGEA3 MAGEA6 MARCKS MARCKSL1 MAT2A MCM3 MCM7 MECOM MEF2C MEIS1 MGLL
MGP MMP7 MPZL2 MRPS16 MRPS30 MSH6 MYB MYBL1 MYC MYH11 NAAA NAV2 NCAM1 NDUFS6 NFIB NFKBIA NOP16 NOP56 NPY1R NR2F1 NR2F2 NR2F6 NREP NRIP1 NUP85
OLFM1 OSBPL10 OXTR PAK1IP1 PALLD PBX1 PBX3 PDCD4 PDGFA PDGFRA PFKP PHLDA1 PI3 PIN1 PIP PITPNC1 PLA2G4A PLAGL1 PLCB1 PLEK PLIN2 PLK1 PLN PNMA1 PNN
PODXL POLE2 POLG2 POLR2I POLR3E PON2 POSTN PPBP PPIF PQBP1 PRKAR2B PRKCD PROM1 PRR7 PTGDS PTGS2 PTN PWP1 PYCARD RARRES2 RASGRP1 RDH14 RELN RFTN1 RGS5
RIPK2 RNASE2 RND3 RPP38 RRS1 RTN1 RXYLT1 S100A2 S100A7 S100A8 SAMD4A SCGB1D2 SCGB2A2 SCO2 SCUBE2 SEMA5A SENP6 SERPINA3 SERPINB1 SERPINB2 SFN SFPQ SFRP1 SH3YL1 SHB
SLC39A6 SMAD1 SMAD3 SMARCA4 SNX7 SOX4 SPDEF SPINK2 SPINT2 SPON2 SPRY2 SRC SRI SRPX SRSF1 SRSF2 SRSF7 STC2 STMN1 STON1 STUB1 TACSTD2 TBC1D31 TBC1D9 TBX2
TFAP2B TFF1 TFF3 TFPI2 TFRC THBS1 TIMM13 TIMM17B TIMM9 TIPARP TJP2 TLCD3A TLE1 TM4SF1 TMPRSS2 TOR1A TOX3 TP53I3 TRIB3 TRIM33 TRIP6 TSEN2 TSKU TSPYL5 TUBB2B
TUSC3 TXNL4A TYRP1 UBE2E1 UBE2G2 UGCG USP22 UTP14A VNN1 VOPP1 VWF WDR43 WEE1 WWP1 XBP1 YBX1 YTHDF1 ZFP36L2 ZNF512B
